Gene set: CPC016 NPC 24H-chlorprothixene hydrochloride-10.0
Species: Homo sapiens
Database: Enrichr library LINCS L1000 Chem Pert
Set type: genes differentially expressed after treatment with a drug or compound
Resource: https://clue.io/

Up-regulated or higher (32):
ACD, AHCYL2, AK2, CBLL1, CLN5, DKFZP434A062, DLEC1, DYNC1LI2, GAPDH, GUF1, HUS1, INF2, ITGA8, KAZN, KCNMA1, KRT16, LMO4, MACO1, MARS1, MVB12B, NPAS1, OLFML2B, PPP1R14B, PROM1, PSG1,
PSMD10, TBX10, TEAD3, TGFB2, TMEM132A, WASHC4, ZNF329

Down-regulated or lower (31):
- PLSCR1 (phospholipid scramblase 1)
- ZNF783 (zinc finger protein 783)
- EIF4A1 (eukaryotic translation initiation factor 4A1)
- ETV5 (ETS variant transcription factor 5)
- MEST (mesoderm specific transcript)
- BMP1 (bone morphogenetic protein 1)
- ATXN7L1 (ataxin 7 like 1)
- DNAJC22 (DnaJ heat shock protein family (Hsp40) member C22)
- ETAA1 (ETAA1 activator of ATR kinase)
- APBB2 (amyloid beta precursor protein binding family B member 2)
- APRT (adenine phosphoribosyltransferase)
- CENPS (centromere protein S)
- ARMCX6 (armadillo repeat containing X-linked 6)
- FBXL12 (F-box and leucine rich repeat protein 12)
- BBLN (bublin coiled coil protein)
- ACYP2 (acylphosphatase 2)
- ESYT1 (extended synaptotagmin 1)
- EEF1D (eukaryotic translation elongation factor 1 delta)
- KIF14 (kinesin family member 14)
- SMNDC1 (survival motor neuron domain containing 1)
- GRB10 (growth factor receptor bound protein 10)
- ZNHIT2 (zinc finger HIT-type containing 2)
- PIGB (phosphatidylinositol glycan anchor biosynthesis class B)
- ARHGAP25 (Rho GTPase activating protein 25)
- RUVBL1 (RuvB like AAA ATPase 1)
- C2 (complement C2)
- PRKACA (protein kinase cAMP-activated catalytic subunit alpha)
- CD7 (CD7 molecule)
- DIAPH1 (diaphanous related formin 1)
- ZNF862 (zinc finger protein 862)
- DRD3 (dopamine receptor D3)
